Organism: Rattus norvegicus
Source: Enrichr library DrugMatrix
Set type: genes differentially expressed in rat or human cells and tissues after a compound
Resource: https://ntp.niehs.nih.gov/drugmatrix/

Up-regulated or higher (329):
Apoa1, Apoc1, Stmp1, Tacr1, Avpr1a, Pigr, Ctss, Acta2, C3, Lcat, C1s, As3mt, Dgat2, Saal1, Cyp3a23-3a1, Rida, Lamtor1, Zfyve21, Cacybp, Hspa8, Apoa5, Stard10, Fads1, Cycs, Ndfip1,
Hmga2, Mmgt2, Isoc2b, G0s2, Akap4, Pon1, Akr1c14, Kank1, Hsbp1, Tmub1, Sar1b, Psma1, Asic3, Tmem205, Col18a1, Pkdcc, Osgin1, Pold4, Hnrnpf, Gabarap, Crym, Rcbtb2, Cyp2c11, Adora3, Slc2a2,
Nlgn2, Hmgn1, Med4, Cfl1, Bzw1, Cyp3a18, Sult2a1, Ces1e, Agpat2, Tsc22d1, Slco1a1, Rnf5, Uqcrh, Cldn3, Ddx54, Cmpk1, Dmgdh, Popdc2, Pgrmc1, Smim14, Pgk1, Sult1a1, Slc6a13, Hadh, Agt,
Ephx2, Uqcrc2, Rpl29, Gsta2, Ybx1, Lamp1, Abraxas2, Phlda3, Tpt1, Trrap, Slc16a1, Ccdc47, Gc, Gjb1, Rpl6, Nap1l4, Nherf1, Csad, Ppif, Acaa2, C1h19orf12, Cpq, Hbs1l, Echs1, Tsku,
Rad23b, Polg2, Oaf, Baat, Hspa5, Hoga1, Plg, Prodh1, Ebpl, Ei24, Clp1, Rab5if, Pnp, Hprt1, Rack1, Stard7, Raly, Gstt3, Pdia4, Mgst1, Trir, Tmem150a, RGD1564906, Tfrc, Mpst,
Anapc11, Etfb, Slc27a2, Tmed2, Pah, Ces1c, Bkgd, Pet100, Optn, Banf1, Aldh6a1, Tmem97, Chd4, Esd, Ssna1, Hpn, C4bpa, Ctsc, Tm4sf4, Araf, Acadm, Ppp1r3c, Bach1, Kmt2b, Tmt1a,
Serpind1, Rcl1, Maob, Ebp, Dstn, Vegfa, Retsat, Icam1, Fth1, Smad5, Lamtor2, Crot, Cops9, Gstm1, Gsta3, C1qc, Azgp1, Mif, Dpyd, Cox5a, Gdi2, Mrps35, Selenbp1, Cpeb4, Sod1, Acox1,
Clpx, LOC120101643, Tmbim6, C13h1orf115, Il1rap, Plbd2, Adh1c, Stbd1, Pole4, Nt5e, Tram1, Dio1, Immt, Slc37a4, Pts, Tat, Prph, Itih3, Hal, Vtn, Sqor, Ppm1a, Mtarc1, Gamt, Ppm1b,
Cbs, Spp2, Mrps5, Selenop, Psma2, Unc5a, Snx3, Pecr, Hs1bp3, Sert1, Ephx1, Insig2, Pon2, Glod5, Serp1, Hp, Nupr1, Grn, Chpt1, Cpn1, Rps3a, Tmed9, Ctdsp1, Gclc, Rpsa,
Pabir1, Rmnd5a, Tardbp, Inmt, Arhgef19, Cyp2c6, Cyp1a2, Prdx1, Ppm1f, Ndufs2, Cd14, Grhpr, Id2, Asgr1, Pxmp2, Akr1d1, Itih4, Clu, Acly, Atp5mc1, St3gal6, Sigmar1, Slc25a3, Mrps25, Nudt4,
Eci3, Aldh3a2, Nqo1, Ak3, Mrps23, Trappc6a, Khk, Pgm1, Eif4g2, Rnf130, Apoe, Cideb, Mcee, Cyp4f6, C1qb, Rdh7, Mgat1, Wbp1l, Cltc, Aox1, Stk38, Slc25a20, Hhex, Lix1l, P4hb,
Cth, C17h6orf62-ps1, Fbp1, Eif5, Rmdn3, Carhsp1, Dek, Sephs2, Cyb5a, Proc, Abhd14b, Cfi, Ccl22, Klkb1, Dhrs3, Ehhadh, Srsf5, Alb, Micos10, C4bpb, Npc2, Ugt2b15, Zfx, Rdh10, Ahcy,
Cept1, Mal2, Atp5mf, Rexo4, Decr1, Canx, Ldha, C1qa, Ldhal1, Pc, Ninj1, Fetub, Txndc15, Nfe2l2, Acsl1, Ang, Ndel1, Lrp11, Atp5f1c, Fgb, Rnase4, Selenof, Sypl1, Fah, Ptger3,
Otc, Lipc, Sccpdh

Down-regulated or lower (271):
Rps10, Flna, Cops4, Fbxo9, Psma6, Pnpt1, Pip4p1, Lyar, Slc38a2, Atp5mc2, LOC679725, Apcs, Thnsl2, Psmc2, Ndufb11, Ube2l6, Babam2, Tmem50a, Rpl32, Pttg1ip, Myd88, C1h11orf58, Tbca, Srrm2, Cela1,
F10, Rps19, Cyp2f4, Dnpep, Cul3, Rps15, Nudt16l1, Mgat4b, Naxe, Klf9, Psmb3, Gckr, H1f0, Adamts1, Nrep, Glyatl2, Tmem256, Abcb6, S100a16, Txn1, Cdc50a, Pfkfb1, Apoa2, Polr2i, Rps11,
Hsd17b2, Tspan12, Hnrnpm, Swi5, Aif1, Nipsnap1, Pmpca, Dnajb9, Fads2, Psmb7, Usp18, Psmd2, Tubb4b, Cib2, Dnase1l3, Dnajc15, Sub1, Use1, RGD1565157, Egfr, Sdf2l1, Cox14, Ppie, Srd5a1, Bri3,
Upb1, Tyrobp, Rbis, Mrpl43, Nme2, Ugp2, Ndufb5, Urod, Hsd3b7, Lgals3bp, Emc10, Fam98a, Acadvl, Nit2, Ndufa5, Hrk, Ca3, SULT1C1, Tst, HSD3B, Puf60, Fkbp11, Rnf10, Ttc1, Anp32a,
Ivd, Acyp1, Trap1, Cavin3, Naxd, Ubl4a, Rarres2, RGD1561181, Serpina3c, Hddc2, Lhpp, Mrpl28, Cyp2c22, Ankrd46, Hacl1, Bckdhb, Jade1, Kat2b, Mrpl15, Cyp1a1, Fabp7, Alad, Zfp688, Pccb, Slc39a4,
Col4a1, Prdx4, C9, Cp, Idi1, Rbp1, Erlin1, Acaa1b, Stat3, Uxt, Ube2b, Mrps7, Pitpnb, Hopx, Yipf5, Mrpl16, Ltap1, Crem, Mvd, Rpl10a, Unc50, Slc22a18, Ndufs7, G6pc1, Nsdhl,
Sparcl1, Plrg1, Lrp1, Ncl-ps1, Gbe1, Mdh2, Med25, Atp5po, Mtarc2, Pemt, Wfdc2, Ubr7, Cox7b, Rps6, Phb2, Nsa2, Zeb1, Psma4, Depp1, Fmc1, Cpb2, Mrps24, Lias, Txnip, Acadl,
Enpp2, Sult1e1, Stx5, Bhlhe40, Timm10, Mgmt, Gnmt, Pmvk, Serpina3m, Cdo1, Gstp1, Cisd1, Cyp51, Psma5, Slc25a10, Grpel1, Sec23b, Fh, Polr2g, Hao2, Mrpl32, S100a4, Psme1, Nedd8, Ddc,
Eif2s1, Kynu, Amfr, Zfp36l1, Emc3, Aifm1, Hspe1, Nedd4, Ethe1, Bcap31, Isca2, Ndufa3, Ccl6, Tmem176a, Sc5d, Cpt1a, Med11, Nr1h4, Sds, Dus1l, Sparc, Yrdc, Msmo1, Psme2, Stac3,
Acsl4, Amacr, Tmem223, Abcb11, Timm8a1, Nme3, Eef1b2, Lyve1, Tnfrsf9, Vdac2, Rps20, Fam151b, Cdc42, Fcf1, Serpina10, Pdia5, Map2k5, Gucy1b2, Snrpel1, Reln, Comt, Haao, Tcp1, Ndufb8, Pdia3,
Rab11a, Hrg, Lmbrd1, Churc1, Cyp7a1, Ubqln1, Psmc1, Oas1k, Clk4, Cd302, Washc3, Yipf1, Plpp3, Rpl23, Acp2, Fdft1, Rnls, Cstb, Rpl39, Scp2, Cmc1

Gene list: N-Nitrosodiethylamine-34 mg/kg in Saline-Rat-Liver-0.25d
